Organism: Homo sapiens
Source: CM4AI KOLF21J CRISPRi Gene Perturbation Atlas, Harmonizome

Up-regulated genes (319):
ABCC2, ABCF2, ABHD1, ACADM, ADAMTSL2, ADCY4, ADGRB2, ADH1A, ADIRF, AKAIN1, AKAP14, AMER2, AMH, ANK1, AP2B1, APBB1IP, ARHGAP20, ARMS2, ASIC1, ASPHD1, B3GNT3, B4GALNT1, BCO1, BOD1, BRI3,
BRINP2, BTNL9, C16orf86, C17orf107, C1QTNF12, C1QTNF9B, C20orf144, C5orf22, C6orf58, CA4, CACNG2, CAMK2B, CAPN8, CAPSL, CASP8AP2, CASQ2, CBX7, CCL22, CCN1, CCNY, CCR9, CCT6A, CD1D, CD28, CD8A,
CEBPG, CFAP95, CHRD, CLEC18A, CLEC4A, CLIP4, CNR2, COPS2, COQ10B, CORO6, COTL1, CPA2, CRABP1, CREG2, CRYBA1, CRYBB3, CT55, CXCL1, CXCR5, CYSLTR1, DCXR, DDOST, DECR2, DEGS2, DEPDC7,
DGCR6, DMRT1, DPP7, DSG3, DUSP29, EEF1A1, EEF1D, EEF2, EFCAB3, EFNA5, EFR3A, EIF1, EIF3E, ELAC2, EMC2, EMCN, ENTPD2, EPO, ESR1, ESYT2, ETF1, ETS2, F5, FAM240C, FAM3C,
FAM9C, FANCA, FERRY3, FGF13, FHL3, FTL, FUT3, GARIN1A, GARS1, GCKR, GDPD3, GNAT3, GPR22, GPR61, GRK3, GSN, GZMM, H2BW1, HAL, HAS1, HCRTR1, HENMT1, HES4, HES7, HIC1,
HMGCS2, HMX3, HRG, HSD17B13, HSF1, HSPB2, HTR1B, HUS1, IDO2, IFIT1B, IGFL3, IL18R1, IL24, IL32, IMPG2, INHBE, IRGM, ITGAV, ITPR3, IZUMO4, JAKMIP2, JOSD2, KCNJ4, KCNK3, KLF17,
KMO, KRTCAP2, KYNU, LAMP2, LARGE1, LARS1, LBX2, LCN10, LDLR, LEFTY1, LGALS12, LHX2, LOC122539214, LOC124909439, LPAR5, LPO, LRRC46, LRRC61, LRRK2, LTBP2, LY6G5B, MAP2, MAP7, MBLAC1, MCEE,
MINAR2, MPP4, MYF6, MYOCOS, NKX6-2, NPAS4, NSRP1, NTPCR, OAZ3, ODAD1, OGFRL1, OR14A2, OR3A1, OR6F1, OTUD6A, OXER1, OXGR1, P2RX2, PAGE4, PAIP1, PARD6B, PCDH12, PCDHB4, PCDHGA5, PCDHGB2,
PDZD9, PEAR1, PFKFB4, PGAP2, PGM2L1, PHGDH, PITX2, PKDREJ, PLAAT2, PLBD1, PLEK2, PLPP1, PLS3, PNMT, POLR2J2, POLR3G, PPIL4, PRDM1, PRIMPOL, PROC, PRSS41, PRSS54, PTGS1, PTPMT1, PTPN5,
RAB11FIP2, RAB12, RAB34, RAB44, RAB5B, RACK1, RAF1, RAVER1, RBBP8, RBM22, RBPJ, RFPL3, RHEX, RIMBP2, RPAP1, RPL12, RPL13, RPL24, RPL29, RPL37A, RPL7, RPL7A, RPS16, RPS17, RPS20,
RPS3A, RPS4X, RPS7, RPSA, RRP36, RSPRY1, RTP3, RUFY4, SCRT2, SEMG1, SETDB2, SH3TC1, SHCBP1L, SIX3, SLC12A3, SLC17A6, SLC22A4, SLC22A9, SLC25A12, SLC25A3, SLC9A2, SMCO2, SNAPC2, SND1, SP8,
SPATA31H1, SPI1, SPMIP11, SRPRA, SSR2, ST7, STAP1, STUB1, TAB1, TAS2R19, TBC1D26, TCP11X2, TDRD10, TM4SF19, TMEM121, TMEM167A, TMEM200A, TMIGD1, TNFRSF14, TNFRSF18, TNIP3, TPPP, TRIM50, TSC22D1, TTC9B,
TTLL13, TUBB2B, UBC, UGP2, UPK3BL2, USP33, UTS2B, VDAC1, VDAC2, WDR77, WEE2, WFDC8, WNT8B, XRCC5, YIPF7, ZBTB46, ZFAND2A, ZIM3, ZNF274

Silenced gene: MRPL41
